# CPC008 HCC515 6H-BRD-K58853583-10.0

Organism: Homo sapiens
Source: Enrichr library LINCS L1000 Chem Pert
Set type: genes differentially expressed after treatment with a drug or compound
Resource: https://clue.io/

Up-regulated or higher (34):
BBS4, CDC14A, NRCAM, KLHL26, ERBB3, PLPBP, KIF5B, ITGB5, OGT, PTMA, SPICE1, RPL18, SIGLEC8, ZNF365, TAF6, KPNB1, ITPK1, ADRA1A, DNMT1, PPP1CA, SFRP1, CD4, IL6ST, IL16, ATP2A3,
ASPN, FZD1, MAU2, KERA, HERC6, NPAS2, FAM120A, UCP3, ARF6

Down-regulated or lower (25):
ABHD5, ABI2, AKAP8, ARHGAP15, ASGR2, ATF4, BCL7A, BMP8B, CASKIN2, CASP2, CD81, CETN1, CIB2, CLDN7, CLN3, CSTF1, DNAAF2, EP300, EPS8L2, FYN, GABRR2, GAPDH, GH1, ZNF783, ZNHIT2
